SATB1 KO MOUSE GSE17490 CREEDSID GENE 2215 DOWN
Mus musculus (genes given as human orthologs), ChEA3 benchmark signatures

Content: genes that go down after a single transcription factor is knocked out, knocked down or overexpressed (GEO study)

Genes (207):
AARS1, ADGRF5, ADGRL2, AFF3, AGTPBP1, AIM2, AMN1, AMOTL2, ARHGEF6, ARL2BP, ARV1, ASH2L, ATF3, ATP10D, ATP6V1B2, BICD1, BRD7, BRF2, BST2, BTG2, C2CD5, CAPRIN2, CASP3, CCDC91, CDC16,
CDH1, CDKN1C, CDYL2, CEP44, CFDP1, CHAMP1, CHD9, CIAO2B, CITED2, CMAS, CNN1, COG4, CSNK2A2, CTH, CYLD, DCAF15, DDA1, DDX19B, DDX39A, DDX3Y, DENND5B, DHPS, DHX38, DNMT3A, EDC4,
EFNB2, ELL, ELMOD2, ERGIC2, ERI1, ETFRF1, ETNK1, FAT1, FGFR1OP2, FNTA, GAB1, GALNT6, GAN, GAP43, GATA2, GBP2, GET3, GNG3, GNPAT, GOLT1B, GOT1L1, GPR50, GTF2E2, H19, H2AC1,
H2BC1, HAS2, HERPUD1, HMGB2, HMGN5, HNRNPD, HOOK3, HPGD, IFI30, IGF2, IGFBP3, INTS13, IPO8, IRGM, JUND, KARS1, KAT6A, KCNK6, KDM5D, KLF6, KLF7, KLHDC4, KRAS, KRT18, KRT19,
KRT7, KRT8, LDOC1, LEFTY1, LSM4, LSM6, MBNL3, MED21, MICU3, MIR17HG, MIR675, MMP13, MRPS35, MYB, MYRF, NACC1, NAE1, NAV2, NEFH, NEK1, NES, NIP7, NNT, NOB1, NR1I4,
NRK, NT5E, NUP93, ODF2L, ORC6, OTUD4, OTX2, PCID2, PCM1, PDE1B, PDGFC, PEG10, PEG3, PENK, PHLDA2, PKP2, PLAC1, PLAUR, PLCG2, PLEKHA5, PLET1, PPP2CB, PRICKLE1, PRPH, PRSS8,
PRTG, PUS7L, RAB11FIP1, RBM34, RBMXL1, RHOU, RIPPLY1, RLIM, RNF170, RPS4XP3, SASH3, SATB1, SCOC, SEMA6A, SGCE, SH3RF1, SHCBP1, SINHCAF, SLC19A3, SLC27A2, SLC5A5, SLC7A5, SLC7A7, SMAGP, SMARCA1,
SOX4, SPTA1, TANGO6, TBC1D9, TEX15, TGM2, TIMM44, TM7SF3, TMEM184C, TNPO2, TOMM20, TRAPPC5, TRBV1, TRH, TRMT1, TTI2, TXNIP, UBA52, UBXN8, UFSP2, UPF3A, URB2, USP44, UTP4, UTY,
VPS35, VRTN, WRN, WWC2, ZCWPW1, ZDHHC2, ZFP1
